Set: Daidzin_SW 1088
Species: Homo sapiens
Database: Harmonizome dataset Tahoe Therapeutics Tahoe 100M Perturbation Atlas
Description: Daidzin perturbation in SW 1088 cell line (Tahoe Therapeutics)
Set type: drug perturbation
Association: gene-drug perturbation associations by differential expression of gene following drug perturbation
Measurement: gene expression by RNA-seq

Increased expression (100):
- ZC3HAV1 (zinc finger CCCH-type containing, antiviral 1)
- EFNA5 (ephrin A5)
- NAMPT (nicotinamide phosphoribosyltransferase)
- FRMD6 (FERM domain containing 6)
- AP3B1 (adaptor related protein complex 3 subunit beta 1)
- TRIO (trio Rho guanine nucleotide exchange factor)
- DDX1 (DEAD-box helicase 1)
- PHLDA1 (pleckstrin homology like domain family A member 1)
- LPP (LIM domain containing preferred translocation partner in lipoma)
- TENT5A (terminal nucleotidyltransferase 5A)
- AKT3 (AKT serine/threonine kinase 3)
- EEF1A1 (eukaryotic translation elongation factor 1 alpha 1)
- FNIP1 (folliculin interacting protein 1)
- MAP4K4 (mitogen-activated protein kinase kinase kinase kinase 4)
- RSAD2 (radical S-adenosyl methionine domain containing 2)
- ESYT2 (extended synaptotagmin 2)
- ANO6 (anoctamin 6)
- ASAP1 (ArfGAP with SH3 domain, ankyrin repeat and PH domain 1)
- SOD2 (superoxide dismutase 2)
- MBD5 (methyl-CpG binding domain protein 5)
- UTY (ubiquitously transcribed tetratricopeptide repeat containing, Y-linked)
- PRELID2 (PRELI domain containing 2)
- CENPF (centromere protein F)
- ADAM9 (ADAM metallopeptidase domain 9)
- SMARCA5 (SNF2 related chromatin remodeling ATPase 5)
- MAML2 (mastermind like transcriptional coactivator 2)
- ARRDC3 (arrestin domain containing 3)
- FOXJ3 (forkhead box J3)
- PARD3 (par-3 family cell polarity regulator)
- HUWE1 (HECT, UBA and WWE domain containing E3 ubiquitin protein ligase 1)
- YTHDC1 (YTH N6-methyladenosine RNA binding protein C1)
- VEGFA (vascular endothelial growth factor A)
- HIVEP2 (HIVEP zinc finger 2)
- PRRC2C (proline rich coiled-coil 2C)
- MGAT5 (alpha-1,6-mannosylglycoprotein 6-beta-N-acetylglucosaminyltransferase)
- BCLAF1 (BCL2 associated transcription factor 1)
- KCNMA1 (potassium calcium-activated channel subfamily M alpha 1)
- MSN (moesin)
- BIRC3 (baculoviral IAP repeat containing 3)
- ARL6IP1 (ARL6 interacting reticulophagy regulator 1)
- YBX1 (Y-box binding protein 1)
- TBC1D23 (TBC1 domain family member 23)
- TTLL10 (tubulin tyrosine ligase like 10)
- GPRC5A (G protein-coupled receptor class C group 5 member A)
- PARP14 (poly(ADP-ribose) polymerase family member 14)
- SECISBP2L (SECIS binding protein 2 like)
- XPO6 (exportin 6)
- ANLN (anillin, actin binding protein)
- USO1 (USO1 vesicle transport factor)
- GBE1 (1,4-alpha-glucan branching enzyme 1)
- ZCCHC7 (zinc finger CCHC-type containing 7)
- RNGTT (RNA guanylyltransferase and 5'-phosphatase)
- UBA6 (ubiquitin like modifier activating enzyme 6)
- POT1 (protection of telomeres 1)
- EGR1 (early growth response 1)
- PRIM2 (DNA primase subunit 2)
- PTPRJ (protein tyrosine phosphatase receptor type J)
- UACA (uveal autoantigen with coiled-coil domains and ankyrin repeats)
- TNKS (tankyrase)
- AHR (aryl hydrocarbon receptor)
- GNAI3 (G protein subunit alpha i3)
- SAMD4A (sterile alpha motif domain containing 4A)
- SUCO (SUN domain containing ossification factor)
- ATP13A3 (ATPase 13A3)
- MACF1 (microtubule actin crosslinking factor 1)
- IL6 (interleukin 6)
- ELL2 (elongation factor for RNA polymerase II 2)
- VEGFC (vascular endothelial growth factor C)
- ENTPD4 (ectonucleoside triphosphate diphosphohydrolase 4)
- BACE2 (beta-secretase 2)
- MCTP2 (multiple C2 and transmembrane domain containing 2)
- RAD51B (RAD51 paralog B)
- ETV6 (ETS variant transcription factor 6)
- ADAM17 (ADAM metallopeptidase domain 17)
- RBMS1 (RNA binding motif single stranded interacting protein 1)
- HNRNPA2B1 (heterogeneous nuclear ribonucleoprotein A2/B1)
- SEPTIN9 (septin 9)
- NEDD4L (NEDD4 like E3 ubiquitin protein ligase)
- RNASE1 (ribonuclease A family member 1, pancreatic)
- GNE (glucosamine (UDP-N-acetyl)-2-epimerase/N-acetylmannosamine kinase)
- OXSR1 (oxidative stress responsive kinase 1)
- PDE4D (phosphodiesterase 4D)
- DHX57 (DExH-box helicase 57)
- EIF3B (eukaryotic translation initiation factor 3 subunit B)
- P4HA1 (prolyl 4-hydroxylase subunit alpha 1)
- VPS26C (VPS26 endosomal protein sorting factor C)
- NPC1 (NPC intracellular cholesterol transporter 1)
- CACUL1 (CDK2 associated cullin domain 1)
- NUSAP1 (nucleolar and spindle associated protein 1)
- RIGI (RNA sensor RIG-I)
- ABCA5 (ATP binding cassette subfamily A member 5)
- ERBIN (erbb2 interacting protein)
- NDRG1 (N-myc downstream regulated 1)
- WDR41 (WD repeat domain 41)
- FRYL (FRY like transcription coactivator)
- KLF7 (KLF transcription factor 7)
- BRWD3 (bromodomain and WD repeat domain containing 3)
- SMYD3 (SET and MYND domain containing 3)
- SCFD1 (sec1 family domain containing 1)
- MRPS6 (mitochondrial ribosomal protein S6)

Decreased expression (100):
- TMSB10 (thymosin beta 10)
- GAPDH (glyceraldehyde-3-phosphate dehydrogenase)
- IGFBP3 (insulin like growth factor binding protein 3)
- MT2A (metallothionein 2A)
- VIM (vimentin)
- HSPA5 (heat shock protein family A (Hsp70) member 5)
- FTL (ferritin light chain)
- HSP90B1 (heat shock protein 90 beta family member 1)
- FN1 (fibronectin 1)
- LOX (lysyl oxidase)
- HLA-B (major histocompatibility complex, class I, B)
- PRSS23 (serine protease 23)
- TIMP3 (TIMP metallopeptidase inhibitor 3)
- SERPINE2 (serpin family E member 2)
- MAP1B (microtubule associated protein 1B)
- SERPINE1 (serpin family E member 1)
- ERO1A (endoplasmic reticulum oxidoreductase 1 alpha)
- TGFBI (transforming growth factor beta induced)
- CALD1 (caldesmon 1)
- PKM (pyruvate kinase M1/2)
- CDH13 (cadherin 13)
- TMEM158 (transmembrane protein 158)
- AHNAK (AHNAK nucleoprotein)
- CALU (calumenin)
- F3 (coagulation factor III, tissue factor)
- LOC112694756 (uncharaterized LOC112694756)
- EGFR (epidermal growth factor receptor)
- COL6A3 (collagen type VI alpha 3 chain)
- P4HB (prolyl 4-hydroxylase subunit beta)
- MEF2A (myocyte enhancer factor 2A)
- MT1X (metallothionein 1X)
- ANXA2 (annexin A2)
- TPM4 (tropomyosin 4)
- COL6A1 (collagen type VI alpha 1 chain)
- STC1 (stanniocalcin 1)
- CANX (calnexin)
- GNB1 (G protein subunit beta 1)
- SDC4 (syndecan 4)
- ZMYND8 (zinc finger MYND-type containing 8)
- MORF4L2 (mortality factor 4 like 2)
- RPL35A (ribosomal protein L35a)
- PDIA3 (protein disulfide isomerase family A member 3)
- LIMS1 (LIM zinc finger domain containing 1)
- B2M (beta-2-microglobulin)
- SPARC (secreted protein acidic and cysteine rich)
- HLA-C (major histocompatibility complex, class I, C)
- ACTG1 (actin gamma 1)
- GLG1 (golgi glycoprotein 1)
- FLNA (filamin A)
- LOXL2 (lysyl oxidase like 2)
- LMAN1 (lectin, mannose binding 1)
- HLA-A (major histocompatibility complex, class I, A)
- HIP1 (huntingtin interacting protein 1)
- RABGEF1 (RAB guanine nucleotide exchange factor 1)
- ZNF395 (zinc finger protein 395)
- HDLBP (high density lipoprotein binding protein)
- CALR (calreticulin)
- RNF145 (ring finger protein 145)
- VCL (vinculin)
- CAV1 (caveolin 1)
- EIF1 (eukaryotic translation initiation factor 1)
- HIVEP3 (HIVEP zinc finger 3)
- CLIC4 (CLIC family member 4)
- S100A10 (S100 calcium binding protein A10)
- YWHAZ (tyrosine 3-monooxygenase/tryptophan 5-monooxygenase activation protein zeta)
- ECE1 (endothelin converting enzyme 1)
- INSIG2 (insulin induced gene 2)
- PGK1 (phosphoglycerate kinase 1)
- TFPI (tissue factor pathway inhibitor)
- HSPA9 (heat shock protein family A (Hsp70) member 9)
- COL1A1 (collagen type I alpha 1 chain)
- CLTC (clathrin heavy chain)
- AFF4 (ALF transcription elongation factor 4)
- RPL5 (ribosomal protein L5)
- RAB10 (RAB10, member RAS oncogene family)
- GFPT1 (glutamine--fructose-6-phosphate transaminase 1)
- IGFBP7 (insulin like growth factor binding protein 7)
- CAP1 (cyclase associated actin cytoskeleton regulatory protein 1)
- ITGA5 (integrin subunit alpha 5)
- COL5A1 (collagen type V alpha 1 chain)
- RPS14 (ribosomal protein S14)
- DPYD (dihydropyrimidine dehydrogenase)
- ENO1 (enolase 1)
- PTPN12 (protein tyrosine phosphatase non-receptor type 12)
- PTN (pleiotrophin)
- AKAP12 (A-kinase anchoring protein 12)
- ZKSCAN1 (zinc finger with KRAB and SCAN domains 1)
- NRP1 (neuropilin 1)
- RRBP1 (ribosome binding protein 1)
- RPL28 (ribosomal protein L28)
- CAVIN1 (caveolae associated protein 1)
- ARPC2 (actin related protein 2/3 complex subunit 2)
- EPAS1 (endothelial PAS domain protein 1)
- ITGB1 (integrin subunit beta 1)
- SEC22A (SEC22 homolog A, vesicle trafficking protein)
- RPL34 (ribosomal protein L34)
- SKP1 (S-phase kinase associated protein 1)
- SPDYA (speedy/RINGO cell cycle regulator family member A)
- TTC3 (tetratricopeptide repeat domain 3)
- JMJD1C (jumonji domain containing 1C)
